Gene list: PIGV
Species: Homo sapiens
Database: Enrichr library LINCS L1000 CRISPR KO Consensus Sigs
Set type: genes differentially expressed after knockdown, knockout, mutation or overexpression of the named gene
Resource: https://maayanlab.cloud/sigcom-lincs/#/Download

Up-regulated or higher (244):
BCL2A1, CXCL10, CDCA4, RPL26L1, S100A12, CSF2RB, SLC31A2, PLOD2, KLK5, NDN, LAPTM4B, HSPA2, NT5E, TLR3, NSL1, VNN1, MS4A3, GMPR, DIXDC1, P4HA1, RHOBTB1, PFKFB3, CRYAB, TPM2, AKAP12,
NNMT, ADIRF, CPB1, MMP9, TCEAL9, SRC, CLC, SEC61G, GSTO1, PDGFC, ATF3, SCG5, SLC39A14, ABHD6, IL7R, TPSAB1, PIK3R1, CKS2, COL6A2, LYPLA1, PRKD1, QKI, STAT4, WT1, SNAI2,
CASP10, COMP, PDLIM5, CD9, TARP, EPYC, PRKCI, BAD, SUPV3L1, DNAJA3, SNRPG, GAS1, PCLAF, TNFAIP6, CITED2, S100P, COL11A1, CCL5, MFAP5, MARCKSL1, EPHX1, C1QB, HERC6, CENPU, DAPK1,
ZNF329, LOXL2, CGRRF1, PSMB9, CDKN3, ATG101, STX8, GSPT2, CTSO, METRN, PDP1, MTUS1, COL10A1, MRPL58, SPARC, BANF1, SELENOW, TXNL1, RPA3, CRIP1, OLFML2B, BBX, IFIT5, RHOB, AMIGO2,
FUT8, NKX3-1, BCHE, ABHD4, BIN1, SNRPB2, SMURF2, CPA3, MMD, STEAP1, SLC24A3, KCNE4, DCN, NAT1, COX7A1, ZNF410, PELI2, PMP22, CAVIN1, JAM3, TIMM8B, NMU, REXO2, ASPN, SEC24A,
HERC5, LBH, SCRG1, GCH1, KLF2, C1R, WASHC3, RBM7, THBS2, GALNT7, TEX30, EVI2A, CXCL11, SULF1, LACTB2, TXNDC9, SIVA1, TYMS, PLAAT3, CA2, TSPAN15, SFRP4, LY96, RXYLT1, PRG2,
PCTP, SAMSN1, PLAAT4, ARHGAP29, UXT, CNN3, PCNA, PDGFRL, ACSM3, TRIM16, UCHL1, NEDD4, BEX4, ZSCAN18, PPP1R3C, CD69, KRAS, ORC5, UFSP2, GNG11, DEFA4, COXFA4, SMAD6, GATA6, MGAM,
TM4SF4, BIK, TLE4, FTH1, XPNPEP1, KLK6, CDC37L1, KLF9, GBE1, TMEM47, PRKACB, IL13RA2, IL15, DIPK1A, EFNB2, CHP1, BNC2, NID2, CAMLG, VCAM1, NLRP2, ALCAM, SAR1B, BEX3, CRIP2,
LTBP3, MYRF, AK4, RAB32, RANBP1, PXDC1, PHACTR2, FSTL1, RGS1, SNAPC1, MXRA7, TNFAIP8, DUSP5, CRBN, COX7B, HSPG2, TENT5C, PBLD, RPS27L, NUSAP1, C1S, UQCRQ, NMT2, PPP1R13B, MAGEH1,
GALNT1, HAVCR1, ICAM2, IFI35, BIRC3, RECK, CST7, ABCC4, CILP, CLEC11A, EHD2, CDR2L, LPAR1, HTRA1, TSPYL5, HNRNPL, PRKAR2B, IFI6, PCCB

Down-regulated or lower (248):
A2M, ACTG2, ADIPOR2, AHCYL2, AHNAK, ALB, ALDH5A1, ANOS1, APLP2, APOD, AQP3, ARG2, ARHGAP44, ARID1A, ASS1, ATP1A2, ATP2A2, BCL11A, BMP7, BPHL, C3, C4BPA, CALCA, CD55, CD59,
CD93, CDH1, CEACAM6, CEACAM7, CELF1, CES1, CHGB, CKAP4, CLASRP, CLCA4, CNPY3, COBL, COQ8A, CPE, CRABP1, CS, CSNK2B, CTSC, CXCL14, DCLK1, DDX21, DHDDS, DNMT3B, DSP, E2F2,
ECPAS, EDN3, EDNRB, EIF3F, ELOVL2, EMP1, EMP2, ENOPH1, EPCAM, F3, FAM120A, FBP1, FCER2, FGR, FLOT2, FMO2, FUS, FXYD3, GNAS, GPC3, GPM6B, GPRC5A, HEY1, HEY2, HLA-DQA1,
IGF2BP3, IKBKE, IL17RB, IL27RA, IMPDH1, INA, IRF6, ITGB7, ITPR1, KCNAB2, KCTD12, KDM5D, KIF1A, KIF2C, KRT1, KRT14, KRT16, KRT17, KRT5, KRT6A, KRT6B, LAMB3, LAP3, LCP1, LEF1,
LMO3, LPCAT1, LPL, LRRFIP1, LRRN3, LYPD3, MAGEA1, MAGEA12, MAP1B, MAP2K6, MEF2C, MET, MGLL, MKNK2, MLEC, MPZL2, MXI1, MYH11, NAV2, NCOR2, NEBL, NEFH, NEFM, NES, NFATC3,
NOLC1, NPTX2, OBSL1, OLFM1, OPHN1, OPN3, OXA1L, PAK1, PBX3, PCBP1, PCMTD2, PCOLCE, PCSK1, PEG10, PELI1, PERP, PKP1, PLXNA1, PNN, PODXL, POSTN, PPL, PRDX2, PRPF6, PRPF8,
PTDSS1, PTN, PTPRN2, RAB25, RB1, RBM26, RBPJ, RET, RNASET2, RPS4Y1, RTN4, RUNX1T1, S100A14, S100A2, S100A7, SATB2, SCD5, SCG3, SCGB1A1, SCGB1D2, SCGB2A2, SDC1, SDC2, SEC14L1, SELENBP1,
SELENOP, SERPINA1, SERPINA3, SERPINA5, SERPINB1, SERPINB3, SERPINB4, SERPINB5, SERPINF1, SERTAD2, SFTPA2, SFTPC, SFTPD, SHANK2, SHC1, SIRT3, SLC15A2, SLC17A6, SLC17A9, SLC25A6, SLC35G2, SLC39A6, SLC6A14, SMARCC2, SNAP25,
SPATS2L, SPINK5, SPRR1B, ST6GALNAC2, STAT6, STC1, STEAP3, STMN2, SV2B, SWAP70, SYBU, SYT17, TACSTD2, TAOK3, TCTN2, TENT4A, TENT5A, TFF1, TFF3, TFRC, TGM2, TICAM1, TKT, TMBIM6, TMEM176B,
TMT1A, TNC, TOMM20, TPBG, TRIM29, TRIP13, TRPS1, TTC39A, TUBB2A, TUBB2B, TUBB3, TXNIP, UBE2E3, UCP2, VSNL1, WIF1, WNK1, XPO7, ZFP36L2, ZIC1, ZMYND8, ZNF185, ZNF589
